MME
Homo sapiens, Harmonizome dataset CM4AI KOLF21J CRISPRi Gene Perturbation Atlas

membrane metallo-endopeptidase. This gene encodes a common acute lymphocytic leukemia antigen that is an important cell surface marker in the diagnosis of human acute lymphocytic leukemia (ALL). This protein is present on leukemic cells of pre-B phenotype, which represent 85% of cases of ALL. This protein is not restricted to leukemic cells, however, and is found on a variety of normal tissues. It is a glycoprotein that is particularly abundant in kidney, where it is present on the brush border of proximal tubules and on glomerular epithelium. The protein is a neutral endopeptidase that cleaves peptides at the amino side of hydrophobic residues and inactivates several peptide hormones including glucagon, enkephalins, substance P, neurotensin, oxytocin, and bradykinin. This gene, which encodes a 100-kD type II transmembrane glycoprotein, exists in a single copy of greater than 45 kb. The 5' untranslated region of this gene is alternatively spliced, resulting in four separate mRNA transcripts. The coding region is not affected by alternative splicing. [provided by RefSeq, Jul 2008] (NCBI Entrez Gene Database, 4311)

Set type: gene perturbation
Association: gene-gene perturbation associations by differential expression of gene A following perturbation of gene B
Measurement: gene expression by RNA-seq

Increased expression (191):
MAGEB1, MAGEA4, ATG9B, GLYAT, NCF2, DDN, CLEC19A, OR10A2, PROB1, TRIM15, CELF6, SERPINA11, CLDN5, PCDHA7, PCDHA3, USH1G, RASL10A, NYAP1, SCN2B, KNG1, FFAR4, FASTKD4, F7, GUCY2F, GUCY2D,
OR1L6, KHDC3L, COL15A1, CRYGB, TBATA, POSTN, GCKR, OR13D1, KCNJ1, OLIG3, SIGLEC9, OLFM4, TLX2, GPR26, PECAM1, REN, ATOH7, TEKTL1, CES4A, TYROBP, RHCG, FRG2C, STX11, RSPH4A, CIROZ,
PIRT, NECTIN4, SQOR, CCDC9B, SPEGNB, LNC-LBCS, AGA-DT, NPIPA6, TMEM225B, MEIOSIN, H1-8, CFAP65, GPR37L1, IMPG2, APOBEC4, ZAN, PGC, STXBP6, CACNA1S, RAB11FIP5, ZSWIM2, FAM43B, S100G, PGLYRP2, FMR1NB,
GATA3, PARVG, OSTN, CSAG3, LTB, ROPN1, GDF7, FRK, ERVFRD-1, CPLX1, ITGAL, CALHM1, FAM177B, TBXA2R, IL19, COL17A1, TIPE2, TEX12, PABPN1L, OR1M1, CLRN3, TSNAXIP1, KRTAP5-11, OPRK1, LRTM2,
CSTA, EFCAB9, FATE1, KLHL6, SAMD5, HK3, PSG6, RIBC2, SLA, ERVV-1, PCDHAC1, HPGDS, FKBP1C, ART4, DLX3, VAV1, UTS2B, SERPINI2, C8B, BEAN1, PRR35, EPHA5, ANKRD53, GSTA1, GFI1B,
CCDC154, MYL4, HTR4, ANXA1, GPRC5D, MYOZ2, SGMS2, LPA, ICAM5, EYA4, SLC4A9, RNASE6, ERAP2, LVRN, GYS2, CPLX3, MMP13, PMP2, CASS4, PRSS21, ASGR2, PRR15L, DCST1, POU3F2, CD8A,
FMNL3, LHPP, MIS18A, ALS2CL, TSC2, KLHL18, TEX11, RPS4X, ZNF526, ASXL1, MICA, GIT2, PFN2, IGSF1, MBIP, CARMIL2, MRPL39, ASGR1, ZNF341, SCT, HSH2D, STAT3, ZNF23, PIANP, SERPINF2,
MEPE, UTRN, GIPC1, ZNF711, SFR1, SET, EPB41, COQ2, GALNT12, PRRG2, SLCO3A1, SHB, RNF10, ACSL1, LSM14B, SLC25A32

Decreased expression (101):
HES7, HIVEP3, SPON2, NKD2, TMEM184A, WNT5B, PIK3R6, ADM5, CHAD, SP100, SHOX, AGO4, SPDYE6, P2RY1, RSPH1, GABBR2, APLN, SLC6A1, GDNF, ADGRE3, STKLD1, CA7, PLEKHG4, PXDC1, CSNK1E,
CHL1, GSAP, PACRGL, TPTE2, MUC19, CALY, IRF2-DT, MDGA1, RNASEH2A, PLCL1, HTR1B, CLEC20A, JSRP1, ODAD1, APOBEC3G, KCTD16, LIF, PRSS51, PCP4L1, ERICH6, F10, KCNQ4, CTSV, NOMO2, C12orf60,
TCEAL2, TP53BP2, EIF4ENIF1, USP53, SREBF2, ZNF746, CCDC102B, PMFBP1, CLP1, CHERP, DALRD3, MME, NCMAP, ABHD14A, ARFGAP2, OGDH, ANKRD34B, SVOPL, NR1I2, ADGRE5, ATP11B, ESS2, RTKN2, CD276, NARS2,
UBE2E3, HYKK, HBEGF, E2F2, MVK, KLRD1, GVQW3, HNF4G, HS3ST4, THAP10, ZNF879, MLIP, KPNA5, NUMBL, DDIT4L, PCBP2, KRABD5, PPP2R5D, MIDEAS, ZNF26, SPN, OSBPL7, FBXW4, DENND4A, XPC,
ATF7IP2
